# Increased drug resistance in SNB-19, Etoposide 5.0 µM

Organism: Homo sapiens
Source: BioGRID ORCS
Library: Brunello (human) (CRISPRn, knockout, Cas9)
Format: Pool, positive selection
Genes scored: 543
Analysis: sgRSEA
Study: Awah CU (2020), PMID 32528131

KO of the hit gene caused increased resistance to etoposide in glioma cells compared  to a no treatment control

Hits (543):
NAE1, 10896, TRMT5, MIS18BP1, SF3B1, PMPCB, TARP, TM9SF3, DNTTIP2, PSMD14, SACM1L, PSMB3, FGFR1OP2, NUCB2, DPH3, RPS4X, PSMB4, RPL35A, EIF3H, EIF2S1, KLRC4-KLRK1, RPL17-C18orf32, XRN1, TRIM49C, SNRPE,
PET100, ANKRD20A4P, UTP14A, COA1, RPP21, TUT1, NUBP2, LAYN, PSMG2, VPS33A, LUC7L3, RIOK1, HSD17B12, INTS14, POLE2, RTF1, RPL6, METAP2, THOC5, HSPA9, RPL23A, PYROXD1, EXOSC4, CCT7, EIF3I,
TRAPPC11, TMEM60, ALDOA, USP39, OR8K5, COPA, SLU7, LSM2, ACTR3, NCBP1, KBTBD3, EIF2B3, DDX52, GEMIN8, NUF2, ZNF221, RSBN1L, OR52E4, RPL21, HSPA4, COG3, SNAPC3, HSPA8, SMC6, SPC25,
RBBP4, BCCIP, KCMF1, TWNK, FECH, RPS16, DHFR, RPL13, HAUS6, MED6, MRPL45, CSNK2B, PPA2, MIX23, PSMC6, COQ7, UBR4, RRP9, NUP37, GNL3, DDX19A, NHP2, DR1, RPS19, NAA35,
NDUFB6, OPA1, RAB21, ACO2, CTAGE6, RBM19, RNF32, RAP1B, SLBP, KDM1A, RAB28, RPP14, WDR70, OR4K2, MED7, ARPC2, ATP6V0E1, AARS1, COX6B1, CDC42, EFTUD2, PSTK, TARS1, 9142, RPL26,
DDX42, ATP6V1D, PAK1IP1, GTPBP3, XPO5, GINS4, RAC1, ATL3, NDUFS5, FCER1A, ELP3, ZNF729, SNRPG, ZNF510, HNRNPK, PTPMT1, CSE1L, APAF1, DNAJC17, MCM2, POU2F1, GPN1, CAPZA2, PPIAL4F, MORF4L1,
TUBGCP5, LYRM7, SNAPC2, RPL30, TIMM9, HAUS4, RBM27, MBD4, MRPL30, CHURC1-FNTB, UQCC1, UBE2D3, CNEP1R1, JUND, BUD23, POLRMT, PHF5A, SPDL1, PGAM4, ZNF431, TFAM, GLRX3, UBA3, MTO1, WASHC1,
EIF3CL, MRPL17, SASS6, KCTD5, PIGW, GOLGA6L4, ANKRD17, TBC1D3C, MVK, NDUFB10, NUBPL, ANKRD20A1, TYMS, DDX47, SLC25A46, PTCD3, ERCC2, NUP155, KIF11, GARS1, TRMT1L, NDUFA11, MTG2, PIAS2, TRMT112,
COX4I1, MROH2A, TOPBP1, MDH2, COPG1, IDNK, DHX35, NOP58, USP17L18, ZNG1E, RPS28, PGK1, MTG1, AAMP, METTL3, POTEG, GNL3L, ATP6V1A, UQCRC1, MRPL53, HNRNPC, THOC3, SSRP1, RBM25, TOP3A,
RNGTT, ACTR5, RPL37, PHB1, TRRAP, PRIM2, TGDS, CD2BP2, GFM1, METTL16, SPDYE6, TAF1B, ACD, COX14, NOP2, ELOF1, SRP54, OXSM, RPS27A, NR2C2AP, PALB2, PAFAH1B1, POLR1A, UTP20, UFSP2,
MARCHF5, NELFCD, PRMT1, NXT2, PRMT7, KRR1, FANCB, WDR36, QSOX2, UBA5, FAM157A, HACE1, STRAP, RGMB, WSB1, SUV39H2, RPL7, TKT, POLR2L, CHTF8, SLC46A3, CHERP, POLR2F, EIF2S2, PRPF31,
SNRNP35, HSPD1, CCDC160, COX20, SF3A3, RPLP0, POLR3F, NDUFB3, NELFB, EIF4E, ZNF680, NDUFAF8, ASH2L, LRRC46, STIL, ISCU, PRKCH, TAF2, ARIH1, EXOSC9, DCHS2, FASTKD4, DDX20, ABCB7, TUBA1B,
SMC2, BGN, RTEL1, RRM2, CIAO2A, ISY1, RRP15, RNF4, DPM1, UTP15, ESPL1, DDX23, NOL10, CINP, MRPL15, RAD51, CDC45, RNF103-CHMP3, GLRX2, RCC1, ZMYND12, LLPH, RNF113A, MMUT, XRCC6,
KRI1, NDUFV1, FANCE, SETDB1, SRSF10, MRPL21, SARS2, RPS6, CERS1, RPS11, PCCB, LSM11, WEE1, EIF2B4, SLC25A19, NEDD8, GPHRB, CLNS1A, PPP2CA, DROSHA, GTF2H2C, HNRNPH1, CLSPN, SMIM7, ARL2BP,
STARD4, YJU2, USP17L19, KBTBD2, HSD17B4, LSM8, BTF3, SPRR2A, NR2C2, KEAP1, PRORP, SFPQ, STX18, PCID2, FZR1, TP53TG3C, ANKRD20A3P, ATP6AP1, DNTTIP1, YKT6, ECD, IFNAR1, NPM1, POLR2K, NOPCHAP1,
ANKRD11, SLC29A1, CHEK1, RPL19, ARFRP1, URB1, RRAGA, ANKRD20A2P, NUBP1, MRPS11, PSMA5, ZRANB2, SPATS2, RPS27, TPI1, LIG4, PJVK, SKA2, EXO1, WBP1, TBC1D3K, OR4F3, ZNF674, BRF1, ATP6V1E1,
TMED2, MRPS31, GRPEL1, ARHGAP29, NDUFS2, POT1, ARID4B, PRELID1, ABHD17A, POTEI, RFC2, PNPT1, TNS3, MFN2, LYRM4, DDX54, ZNF839, BUB1B, FERRY3, EIF3M, COX10, NUP188, ALG1, POLR2B, ATAD1,
RPS24, SLC7A6OS, MX2, MCMDC2, ACSL3, KARS1, HSPH1, PLSCR2, NUP160, FAU, HAO2, CLP1, UBE2V1, UTP3, PMPCA, REXO2, SF3A2, ZFP36L2, RAB40AL, LSM7, WDR77, PES1, SEM1, DDB1, SHCBP1,
CYTH1, RPL11, SNF8, CENATAC, MED18, CLTC, STAG1, CHCHD1, ZFP69, SEPTIN7, GPR87, CWC25, RANGAP1, ELK4, FAM133B, CCT3, FANCI, TAF1C, ATXN10, GOLGA6A, UBA1, TSR1, SKP1, NDUFB7, USP7,
POLR1C, RBIS, ANAPC2, COQ8B, RPS5, GLRX5, LRRD1, SAP30BP, POTEB3, USP37, STARD7, RACGAP1, HUS1, SLC22A10, SNIP1, BANF1, TOP1, OTUB1, CNOT1, ACOT6, TBC1D7, RPAIN, RPP25L, NSMCE1, GEMIN7,
NFS1, ROCK1, ARAP2, PCBP2, RAD21L1, RAD1, TAS2R38, EIF6, PSMB1, SUZ12, NMD3, HNRNPCL4, SBDS, HSPA5, CDC27, MOCS3, CNOT2, PHF23, CRNKL1, ATP5F1C, WDR43, ZWILCH, ZNF658, MKNK2, ATP5F1A,
COX17, NUP85, BRIX1, CDC14B, RPS18, RSL1D1, GTF2H1, CFAP90, ERI1, NSF, CDH18, MOB4, ANAPC4, ATP5ME, RPF2, SPMIP2, CTAGE8, ACTR10

Cells: SNB-19 (Glioblastoma Cell Line)
Setup: Drug Exposure, 14 Days, Etoposide 5.0 µM
Phenotype: response to chemicals
